Vitamin K4_HCT15
Homo sapiens, Harmonizome dataset Tahoe Therapeutics Tahoe 100M Perturbation Atlas

Vitamin K4 perturbation in HCT15 cell line (Tahoe Therapeutics)

Set type: drug perturbation
Association: gene-drug perturbation associations by differential expression of gene following drug perturbation
Measurement: gene expression by RNA-seq

Increased expression (100):
- TXNRD1 (thioredoxin reductase 1)
- DSCAM (DS cell adhesion molecule)
- GOLGA4 (golgin A4)
- EIF3A (eukaryotic translation initiation factor 3 subunit A)
- AKAP9 (A-kinase anchoring protein 9)
- GAPDH (glyceraldehyde-3-phosphate dehydrogenase)
- EZR (ezrin)
- VMP1 (vacuole membrane protein 1)
- CTNND1 (catenin delta 1)
- CCNL1 (cyclin L1)
- KDM2A (lysine demethylase 2A)
- NQO1 (NAD(P)H quinone dehydrogenase 1)
- ARF4 (ARF GTPase 4)
- RBM25 (RNA binding motif protein 25)
- LRBA (LPS responsive beige-like anchor protein)
- SETD5 (SET domain containing 5)
- PRRC2C (proline rich coiled-coil 2C)
- CSNK1A1 (casein kinase 1 alpha 1)
- ZFAND3 (zinc finger AN1-type containing 3)
- ARHGEF12 (Rho guanine nucleotide exchange factor 12)
- HNRNPA1 (heterogeneous nuclear ribonucleoprotein A1)
- ANKRD12 (ankyrin repeat domain 12)
- LOC102724023 (glutamine amidotransferase class 1 domain containing 3B)
- SRSF11 (serine and arginine rich splicing factor 11)
- BIRC6 (baculoviral IAP repeat containing 6)
- OGA (O-GlcNAcase)
- EEF2 (eukaryotic translation elongation factor 2)
- UBE2D3 (ubiquitin conjugating enzyme E2 D3)
- TNFRSF10B (TNF receptor superfamily member 10b)
- PTEN (phosphatase and tensin homolog)
- YME1L1 (YME1 like 1 ATPase)
- FTL (ferritin light chain)
- PTBP3 (polypyrimidine tract binding protein 3)
- ZNF292 (zinc finger protein 292)
- SON (SON DNA and RNA binding protein)
- EIF1 (eukaryotic translation initiation factor 1)
- MATR3 (matrin 3)
- TMF1 (TATA element modulatory factor 1)
- TMTC2 (transmembrane O-mannosyltransferase targeting cadherins 2)
- TM9SF3 (transmembrane 9 superfamily member 3)
- SLC7A11 (solute carrier family 7 member 11)
- CDC42BPA (CDC42 binding protein kinase alpha)
- RHOA (ras homolog family member A)
- COPB1 (coat protein complex I subunit beta 1)
- TPR (translocated promoter region, nuclear basket protein)
- ZNF654 (zinc finger protein 654)
- ACBD3 (acyl-CoA binding domain containing 3)
- LUC7L3 (LUC7 like 3 pre-mRNA splicing factor)
- TPM4 (tropomyosin 4)
- ASH1L (ASH1 like histone lysine methyltransferase)
- RAB10 (RAB10, member RAS oncogene family)
- SRSF4 (serine and arginine rich splicing factor 4)
- EXOC6B (exocyst complex component 6B)
- SUPT5H (SPT5 homolog, DSIF elongation factor subunit)
- SEC31A (SEC31 homolog A, COPII component)
- NPM1 (nucleophosmin 1)
- RBBP6 (RB binding protein 6, ubiquitin ligase)
- TJP1 (tight junction protein 1)
- RB1CC1 (RB1 inducible coiled-coil 1)
- ARL5B (ARF like GTPase 5B)
- HSP90AB1 (heat shock protein 90 alpha family class B member 1)
- KDM4C (lysine demethylase 4C)
- EREG (epiregulin)
- RBM39 (RNA binding motif protein 39)
- TMEM87A (transmembrane protein 87A)
- XPO1 (exportin 1)
- PNN (pinin, desmosome associated protein)
- CELF1 (CUGBP Elav-like family member 1)
- SREK1 (splicing regulatory glutamic acid and lysine rich protein 1)
- SMC5 (structural maintenance of chromosomes 5)
- LUC7L2 (LUC7 like 2, pre-mRNA splicing factor)
- FNBP4 (formin binding protein 4)
- JMJD1C (jumonji domain containing 1C)
- AFF4 (ALF transcription elongation factor 4)
- SFPQ (splicing factor proline and glutamine rich)
- RTN4 (reticulon 4)
- WDFY3 (WD repeat and FYVE domain containing 3)
- UBR3 (ubiquitin protein ligase E3 component n-recognin 3)
- RBM26 (RNA binding motif protein 26)
- CSDE1 (cold shock domain containing E1)
- GIGYF2 (GRB10 interacting GYF protein 2)
- ERBIN (erbb2 interacting protein)
- PCDHB16 (protocadherin beta 16)
- PCM1 (pericentriolar material 1)
- SMARCC1 (SWI/SNF related BAF chromatin remodeling complex subunit C1)
- WAC (WW domain containing adaptor with coiled-coil)
- PLAUR (plasminogen activator, urokinase receptor)
- YTHDC1 (YTH N6-methyladenosine RNA binding protein C1)
- TENM3 (teneurin transmembrane protein 3)
- RSRC2 (arginine and serine rich coiled-coil 2)
- TOR1AIP2 (torsin 1A interacting protein 2)
- UBAP1 (ubiquitin associated protein 1)
- FUBP1 (far upstream element binding protein 1)
- RAD23B (RAD23 nucleotide excision repair protein B)
- YWHAZ (tyrosine 3-monooxygenase/tryptophan 5-monooxygenase activation protein zeta)
- KIF5B (kinesin family member 5B)
- HNRNPC (heterogeneous nuclear ribonucleoprotein C)
- SETD2 (SET domain containing 2, histone lysine methyltransferase)
- RABGEF1 (RAB guanine nucleotide exchange factor 1)
- CALM2 (calmodulin 2)

Decreased expression (100):
NDRG1, PTMA, HSP90AA1, HSPA5, ERRFI1, INTS6, FAT1, AHNAK, GBE1, SERINC5, CTBP2, WWOX, LRRC23, PFKFB4, FHIT, MGAT5, SLC5A3, BNIP3L, CADPS, TMSB10, AGAP1, ACTG1, HSP90B1, SLCO1B3-SLCO1B7, KDM4B,
FOXO3, FRMD5, TPT1, HMGA2, HELLS, RBPJ, TBC1D22A, SLC2A1, CACNB4, VTI1A, GPC5, EGFR, CD55, H1-0, PRKDC, KLHL29, EGR1, SLC2A3, PKM, CCND1, GNPDA1, CEMIP2, ADD1, FUS, MRPS6,
UBC, ITGB4, PGK1, HOMER1, AP3B1, BACE2, AGO2, FNIP1, BZW2, GMDS, SLC16A3, ZCCHC7, DENND1A, TMEM123, HSPH1, SLC25A37, BRIP1, SNX14, ARF1, ZNF395, DIAPH2, TAS2R14, ATP1B3, LASP1, PFKFB3,
RCC1, BAIAP2, PALD1, HPCAL1, TANC2, ZHX2, FLNA, DNAJA1, TOP2A, SCARB1, TUBB4B, SH3BP4, SH3BP2, ONECUT3, SLCO4A1, PAQR5, H1-4, PHLDA1, P4HA1, TFRC, SLC6A6, SMARCA4, SPTAN1, FOSB, MYOF
